LJP005 HT29 24H-CYT387-10
Homo sapiens, Enrichr library LINCS L1000 Chem Pert

Set type: genes differentially expressed after treatment with a drug or compound
Resource: https://clue.io/

Up-regulated or higher (65):
ABHD4, ACBD3, ADRB2, AK4, AQP1, CALCA, CHI3L1, CLGN, COL11A1, COL1A1, COMP, CSGALNACT1, CTH, CXCL2, CYP1B1, E2F2, ECM2, EDNRA, EGR1, ELN, ENPP1, EPHX1, EVL, FAS, FKBP14,
FOLR1, GAS1, GATA3, GDF15, GPR183, H2BC4, HERC6, HOPX, IDE, IL6ST, ITM2A, LEPR, LRRC15, MEF2C, MFAP4, MYH10, MYLK, NIBAN1, NID2, OLFML3, PKD2, PRKCH, PTGES, RAB11FIP1, RAMP1,
RBKS, SELENBP1, SFRP4, SLC16A2, SLC1A4, SLC25A14, SLC38A1, SLC44A4, SSBP2, TBX2, TRIB2, TTC39A, UCHL1, UGCG, ZMAT3

Down-regulated or lower (30):
ABLIM1, BST2, CCNB2, CEP57, ELP1, GRWD1, H4C3, HEY1, HMGCS1, IGFBP5, IGKC, KRT18, KRT19, KRT7, KRT8, MAPK13, NGRN, NTRK2, PARP2, PFDN2, PPA1, PSMB8, SERPINB5, SLC16A3, SNCA,
SORL1, SPEN, TFAP2A, TMEM123, UBE2S
